# BRD-K01208204

Organism: Homo sapiens
Source: Harmonizome dataset LINCS L1000 CMAP Chemical Perturbation Consensus Signatures
Set type: small molecule perturbation
Association: gene-small molecule associations by differential expression of gene following small molecule perturbation
Measurement: gene expression by L1000 assay

Increased expression (67):
TLR4 TBP HOXB9 SLC3A1 FXYD2 ADORA3 HCLS1 KCNJ16 S100P KCNV1 NAT2 NR1H4 RYR3 OLR1 CX3CR1 PDE1C PIK3CG RPS6 PCCA PARD3 HOXC10 NLRP3 KBTBD11 SEMA4G CCR1
PTPRN2 ACE2 CAPN5 ACSL6 TMX2 GEMIN8 TLR6 ST8SIA4 LRRC19 RIN2 SMAGP OASL RGL2 IMPA2 ALG12 UBE3C GCAT CAPN9 DAXX GPR65 CCDC198 TLR1 RPL19 ASIC1 MAGEA1
NUDT2 KANSL1L GRM5 DEFA5 ABHD14A TOR1AIP1 PDE4D GSTK1 PPARGC1A MAGEA8 FAM149A SLC13A1 STAMBPL1 FPR2 RNASET2 P2RY13 NLGN4Y

Decreased expression (37):
PAFAH1B1, SLC45A2, LSM14B, CHIT1, BEX4, SLC27A3, MARCO, SLC67A1-AS, PAICS, CDC42, SLC2A6, HPGD, PAX5, NKX2-1, CAND1, ECHDC3, TEC, CHAT, CLTC, SCAF4, FRS2, PPIP5K2, UTP14A, RAB40AL, WDR7,
HNRNPA0, LINC02249, BEX3, CD52, AP2S1, GLRX2, FLNA, CCL22, BMP3, SLC16A8, FCF1, GALNT12
